Adagrasib_NCI-H460
Homo sapiens, Harmonizome dataset Tahoe Therapeutics Tahoe 100M Perturbation Atlas

Adagrasib perturbation in NCI-H460 cell line (Tahoe Therapeutics)

Set type: drug perturbation
Association: gene-drug perturbation associations by differential expression of gene following drug perturbation
Measurement: gene expression by RNA-seq

Increased expression (100):
- HSP90B1 (heat shock protein 90 beta family member 1)
- COL5A2 (collagen type V alpha 2 chain)
- DST (dystonin)
- PM20D1 (peptidase M20 domain containing 1)
- CDH11 (cadherin 11)
- TPT1 (tumor protein, translationally-controlled 1)
- HSP90AB1 (heat shock protein 90 alpha family class B member 1)
- SPTBN1 (spectrin beta, non-erythrocytic 1)
- KYNU (kynureninase)
- RPS12 (ribosomal protein S12)
- ASPH (aspartate beta-hydroxylase)
- PDLIM5 (PDZ and LIM domain 5)
- PCBP3 (poly(rC) binding protein 3)
- RPL4 (ribosomal protein L4)
- RPS3 (ribosomal protein S3)
- EPB41L3 (erythrocyte membrane protein band 4.1 like 3)
- RAB3B (RAB3B, member RAS oncogene family)
- LDHA (lactate dehydrogenase A)
- GDA (guanine deaminase)
- DYNC1H1 (dynein cytoplasmic 1 heavy chain 1)
- HSPA8 (heat shock protein family A (Hsp70) member 8)
- UBC (ubiquitin C)
- NPM1 (nucleophosmin 1)
- MCL1 (MCL1 apoptosis regulator, BCL2 family member)
- BZW1 (basic leucine zipper and W2 domains 1)
- IFIT3 (interferon induced protein with tetratricopeptide repeats 3)
- ENO1 (enolase 1)
- COL8A1 (collagen type VIII alpha 1 chain)
- SLC39A8 (solute carrier family 39 member 8)
- CANX (calnexin)
- RPL37A (ribosomal protein L37a)
- PGK1 (phosphoglycerate kinase 1)
- DCBLD2 (discoidin, CUB and LCCL domain containing 2)
- EEF2 (eukaryotic translation elongation factor 2)
- RPL3 (ribosomal protein L3)
- RASSF8 (Ras association domain family member 8)
- STC1 (stanniocalcin 1)
- PSD3 (pleckstrin and Sec7 domain containing 3)
- TNFAIP3 (TNF alpha induced protein 3)
- SAMD4A (sterile alpha motif domain containing 4A)
- EEF1A1 (eukaryotic translation elongation factor 1 alpha 1)
- SH3KBP1 (SH3 domain containing kinase binding protein 1)
- RPS27A (ribosomal protein S27a)
- INHBA (inhibin subunit beta A)
- RPL13A (ribosomal protein L13a)
- AHNAK (AHNAK nucleoprotein)
- RPL26 (ribosomal protein L26)
- PPP1R15A (protein phosphatase 1 regulatory subunit 15A)
- TNIP1 (TNFAIP3 interacting protein 1)
- RPL7A (ribosomal protein L7a)
- CALR (calreticulin)
- ZEB2 (zinc finger E-box binding homeobox 2)
- RPL27 (ribosomal protein L27)
- RACK1 (receptor for activated C kinase 1)
- BCAR3 (BCAR3 adaptor protein, NSP family member)
- MYH9 (myosin heavy chain 9)
- CTSC (cathepsin C)
- PJA2 (praja ring finger ubiquitin ligase 2)
- NRCAM (neuronal cell adhesion molecule)
- COL4A6 (collagen type IV alpha 6 chain)
- TBXT (T-box transcription factor T)
- TMSB4X (thymosin beta 4 X-linked)
- TPM3 (tropomyosin 3)
- RPL37 (ribosomal protein L37)
- BLTP2 (bridge-like lipid transfer protein family member 2)
- SET (SET nuclear proto-oncogene)
- CTSL (cathepsin L)
- ALPK2 (alpha kinase 2)
- ITPRID2 (ITPR interacting domain containing 2)
- CUL4B (cullin 4B)
- RPL14 (ribosomal protein L14)
- CHL1 (cell adhesion molecule L1 like)
- RPH3AL (rabphilin 3A like (without C2 domains))
- NFE2L1 (NFE2 like bZIP transcription factor 1)
- FNDC3B (fibronectin type III domain containing 3B)
- SERPINB2 (serpin family B member 2)
- LAMC1 (laminin subunit gamma 1)
- DOCK4 (dedicator of cytokinesis 4)
- MYL6 (myosin light chain 6)
- DNAJC5 (DnaJ heat shock protein family (Hsp40) member C5)
- AGFG1 (ArfGAP with FG repeats 1)
- SRRM2 (serine/arginine repetitive matrix 2)
- BDNF (brain derived neurotrophic factor)
- RPS8 (ribosomal protein S8)
- RIGI (RNA sensor RIG-I)
- YWHAE (tyrosine 3-monooxygenase/tryptophan 5-monooxygenase activation protein epsilon)
- SPTAN1 (spectrin alpha, non-erythrocytic 1)
- ZC3HAV1 (zinc finger CCCH-type containing, antiviral 1)
- RPS17 (ribosomal protein S17)
- TENM2 (teneurin transmembrane protein 2)
- EIF4H (eukaryotic translation initiation factor 4H)
- RPL31 (ribosomal protein L31)
- OS9 (OS9 endoplasmic reticulum lectin)
- ENO2 (enolase 2)
- BMP6 (bone morphogenetic protein 6)
- CCDC68 (coiled-coil domain containing 68)
- RPS18 (ribosomal protein S18)
- NHS (NHS actin remodeling regulator)
- ITGA2 (integrin subunit alpha 2)
- GPRIN3 (GPRIN family member 3)

Decreased expression (100):
CD55, TMSB10, GAPDH, RPL35A, SMYD3, FTL, NALF1, TXNRD1, VIM, FTH1, AGAP1, DPP10, PABPC1, GNAS, CYP1B1, PLCB1, HSPA5, NUCKS1, RPS6, PDE3A, ATP1B3, RTN4, CXCL8, PTPN12, RPS21,
IMMP2L, PFN1, RPLP1, ABL2, PDIA3, RAB7A, ARIH1, EIF4A1, MKLN1, RBPJ, ERO1A, CADM2, POLR2A, NCKAP5, S100A6, VDAC1, NDRG1, PHLDA1, RBMS3, ARID4B, RPLP0, CUX1, RPS19, GPRC5A, TTC28,
LAMA5, TAF1D, PDE4D, KPNB1, JMJD1C, TFPI2, BIRC6, EIF5B, PSMD14, SCD, PTPRM, RPS28, ATP5F1B, PTK2, DHRSX, SRPK2, ZNF207, ADNP, MAP3K2, MAP1B, NPEPPS, HSPD1, USP3, VTI1A, POTEF,
ANTXR1, PALLD, ADGRD1, BZW2, LUC7L3, SEPTIN7, MCTP1, HERC4, CBX3, BCAS3, RANBP17, ATP5F1E, AUTS2, TOMM20, BSG, PCBP2, EGR1, NOP58, RPS14, MORF4L2, PRKN, PITPNC1, UGCG, TSC22D2, NUP58
